CPC008 MCF7 24H-ncgc00182357-01-10.0
Homo sapiens, Enrichr library LINCS L1000 Chem Pert

Set type: genes differentially expressed after treatment with a drug or compound
Resource: https://clue.io/

Up-regulated or higher (117):
- ANGEL2 (angel homolog 2)
- NCKAP1 (NCK associated protein 1)
- IL16 (interleukin 16)
- NYX (nyctalopin)
- RANBP3 (RAN binding protein 3)
- LOC100499177
- MLNR (motilin receptor)
- KLK2 (kallikrein related peptidase 2)
- ZBTB24 (zinc finger and BTB domain containing 24)
- KDM6A (lysine demethylase 6A)
- TCF3 (transcription factor 3)
- KCNC3 (potassium voltage-gated channel subfamily C member 3)
- CASKIN2 (CASK interacting protein 2)
- COL4A3 (collagen type IV alpha 3 chain)
- ADAMTS8 (ADAM metallopeptidase with thrombospondin type 1 motif 8)
- HAVCR1 (hepatitis A virus cellular receptor 1)
- GAS2 (growth arrest specific 2)
- ADCY1 (adenylate cyclase 1)
- KRT6A (keratin 6A)
- AHNAK (AHNAK nucleoprotein)
- BNC2 (basonuclin zinc finger protein 2)
- CNPPD1 (cyclin Pas1/PHO80 domain containing 1)
- NOP14-AS1 (NOP14 antisense RNA 1)
- GLI2 (GLI family zinc finger 2)
- DECR2 (2,4-dienoyl-CoA reductase 2)
- NFX1 (nuclear transcription factor, X-box binding 1)
- CYTH1 (cytohesin 1)
- TBC1D1 (TBC1 domain family member 1)
- CCNF (cyclin F)
- FAM50A (family with sequence similarity 50 member A)
- PPP1R3A (protein phosphatase 1 regulatory subunit 3A)
- SLC7A6 (solute carrier family 7 member 6)
- OAZ2 (ornithine decarboxylase antizyme 2)
- APBA1 (amyloid beta precursor protein binding family A member 1)
- PRPF18 (pre-mRNA processing factor 18)
- DPYSL4 (dihydropyrimidinase like 4)
- SH3BP5 (SH3 domain binding protein 5)
- KAT8 (lysine acetyltransferase 8)
- TLK1 (tousled like kinase 1)
- HOXA11 (homeobox A11)
- RANBP2 (RAN binding protein 2)
- FOXF1 (forkhead box F1)
- ADA (adenosine deaminase)
- CCL17 (C-C motif chemokine ligand 17)
- KDELR3 (KDEL endoplasmic reticulum protein retention receptor 3)
- HNRNPA3 (heterogeneous nuclear ribonucleoprotein A3)
- KCNJ9 (potassium inwardly rectifying channel subfamily J member 9)
- RPAP1 (RNA polymerase II associated protein 1)
- LMO4 (LIM domain only 4)
- ALDOB (aldolase, fructose-bisphosphate B)
- NPHS2 (NPHS2 stomatin family member, podocin)
- KLK10 (kallikrein related peptidase 10)
- XK (X-linked Kx blood group antigen, Kell and VPS13A binding protein)
- DEXI (Dexi homolog)
- KLHDC10 (kelch domain containing 10)
- MVB12B (multivesicular body subunit 12B)
- NTS (neurotensin)
- METTL4 (methyltransferase 4, N6-adenosine)
- ADRA1A (adrenoceptor alpha 1A)
- LYRM1 (LYR motif containing 1)
- NPRL3 (NPR3 like, GATOR1 complex subunit)
- ISG20 (interferon stimulated exonuclease gene 20)
- CAT (catalase)
- NRG1 (neuregulin 1)
- WASHC3 (WASH complex subunit 3)
- NPHS1 (NPHS1 adhesion molecule, nephrin)
- WFDC8 (WAP four-disulfide core domain 8)
- TM4SF5 (transmembrane 4 L six family member 5)
- EPS15 (epidermal growth factor receptor pathway substrate 15)
- RAB11B (RAB11B, member RAS oncogene family)
- PROS1 (protein S)
- CLN3 (CLN3 lysosomal/endosomal transmembrane protein, battenin)
- MBNL1 (muscleblind like splicing regulator 1)
- INSL3 (insulin like 3)
- ACTL6B (actin like 6B)
- DTNA (dystrobrevin alpha)
- USP14 (ubiquitin specific peptidase 14)
- KIF17 (kinesin family member 17)
- KCNF1 (potassium voltage-gated channel modifier subfamily F member 1)
- ARHGAP22 (Rho GTPase activating protein 22)
- PUM3 (pumilio RNA binding family member 3)
- OGFOD1 (2-oxoglutarate and iron dependent oxygenase domain containing 1)
- IRF1 (interferon regulatory factor 1)
- CORIN (corin, serine peptidase)
- NUP98 (nucleoporin 98 and 96 precursor)
- PTK2B (protein tyrosine kinase 2 beta)
- NOS2 (nitric oxide synthase 2)
- LOC100170939
- CEP76 (centrosomal protein 76)
- BRAP (BRCA1 associated protein)
- KATNA1 (katanin catalytic subunit A1)
- ARHGAP19 (Rho GTPase activating protein 19)
- ERGIC3 (ERGIC and golgi 3)
- SHTN1 (shootin 1)
- ARF6 (ARF GTPase 6)
- PTPRC (protein tyrosine phosphatase receptor type C)
- RBMS1 (RNA binding motif single stranded interacting protein 1)
- PRDM5 (PR/SET domain 5)
- CTBP2 (C-terminal binding protein 2)
- SMC1A (structural maintenance of chromosomes 1A)
- HSPG2 (heparan sulfate proteoglycan 2)
- KRT33A (keratin 33A)
- CPD (carboxypeptidase D)
- IREB2 (iron responsive element binding protein 2)
- CDC42EP4 (CDC42 effector protein 4)
- APEH (acylaminoacyl-peptide hydrolase)
- PLCE1 (phospholipase C epsilon 1)
- HMG20B (high mobility group 20B)
- PTGES (prostaglandin E synthase)
- BBS4 (Bardet-Biedl syndrome 4)
- LILRB3 (leukocyte immunoglobulin like receptor B3)
- MEAK7 (MTOR associated protein MEAK7)
- ATRAID (all-trans retinoic acid induced differentiation factor)
- AASS (aminoadipate-semialdehyde synthase)
- EP300 (EP300 lysine acetyltransferase)
- CNMD (chondromodulin)
- KIR2DL2 (killer cell immunoglobulin like receptor, two Ig domains and long cytoplasmic tail 2)

Down-regulated or lower (87):
AASDHPPT, ADM, ADRB2, AGPAT4, AKR1C1, ALDH6A1, ANKMY1, APOC4, APOE, APOOL, ARHGAP35, ARID3B, ARL3, ARMH3, ARSD, ASGR2, AUP1, B4GALT3, BABAM2, BAHD1, BCL6, BRCA2, CACNB1, CAPN6, CAPN9,
CAPNS1, CAPRIN1, CASP10, CASP2, CBX8, CCDC33, CCDC40, CCL18, CCT8L2, CCZ1, CEACAM1, CENPN, CHD7, CHRNG, CLBA1, CMPK1, COPS8, CPNE3, CREBZF, CTNNA1, DAAM2, DCP1A, DDR2, DUSP7, EBP,
EEF1D, EID1, ELK1, FBRS, FMO2, FUBP1, G6PC2, GAPDH, GAR1, GATA4, GFPT1, GINS2, GMNN, GOSR1, GREM1, GRK5, H4C4, HESX1, IL1R1, LSR, MAP4K5, MNAT1, MTCL1, NVL, OPLAH,
OR10J1, PIN1, PLXND1, PTPRF, RETREG2, SGF29, UFM1, WASHC4, WDR83OS, ZNF79, ZNHIT2, ZNHIT6
